# RGL3

Organism: Homo sapiens
Source: CM4AI KOLF21J CRISPRi Gene Perturbation Atlas, Harmonizome

Up-regulated genes (244):
AADACL4 ABCA4 ABHD15 ABTB1 ADCY4 ADGRG1 AGTR1 AJM1 ALDH3B1 ALG14 ALG1L2 ALLC ANGPTL8 ANKRD33 AQP9 ARHGAP20 ASIC3 B3GALNT2 BCCIP BLTP3A BTNL2 C11orf16 C17orf107 C1orf202 C1QTNF2
C1QTNF9 C22orf42 C2orf78 C5orf58 C8orf74 CABCOCO1 CABP4 CASQ1 CCDC116 CCL15 CELA3A CENPT CEP126 CHRNA1 CIMIP4 CLCF1 COL17A1 CPA5 CSF3R CSTA CSTL1 CTF1 CYP26B1 CYP2C19 CYP2D6
DAB1 DEFB105A DEFB131B DIO1 DLG5 DMGDH DNAH12 DOK2 DRICH1 DTX2 DTX4 EBLN1 ETV2 F2RL3 FAM131C FAM86B2 FGF22 FNDC1 FOXP2 GAD1 GCSAM GDF11 GGACT GJA9 GNRHR
GOLGA6A GOLGA6B GOLGA8H GOLGA8N GPR151 GPR34 GPR50 GPR55 GRAP2 GTF2H2 GUCY2C GYPE H2AC12 H3-5 HOPX HSD3B2 HSPB2 HYCC2 IFIT2 IFITM10 IFNK IFT81 IL21R IRAG2 ITFG2
ITGB3 ITK ITPR1 KCNH3 KCNJ15 KIF9 KISS1 KLK12 LAMA4 LAMB3 LDHC LGSN LHFPL7 LHX6 LPAR5 LPCAT2 LRG1 LRRC36 LY6G6C LY6H LYPD5 MAGEA2B MAGEE2 MESP1 MFSD12
MISP MS4A3 MYL7 MYMK MYT1L NECTIN4 NFE2 NFS1 NHERF4 NKX2-6 NMT2 NOD2 NOTCH1 NPHS2 NYX ONECUT3 OR13G1 OR52N4 OR56A4 OR9H1 OVOL3 PAG1 PBOV1 PCDH12 PCDH19
PCDH20 PCDHA13 PCDHA6 PCDHGA4 PCDHGA9 PDCD1 PDE7B PDZD9 PERM1 PGAM2 PGM5 PGPEP1L PGS1 PHOSPHO1 PHYHIPL PIK3C2G PLCE1 PLEK2 PLEKHA5 PNLIPRP3 PNOC POMC PPP1R27 PROX2 PRR29
PTP4A1 PTX3 PXDC1 RASAL3 RASD2 RASGRF1 RGCC RHOXF2 RILPL1 RSPH14 RUNDC3A RUSF1 SAMD15 SAXO5 SERPINA5 SHCBP1L SIDT1 SKA3 SLC14A1 SLC22A25 SLC25A43 SLC26A9 SLC46A2 SMIM35 SMIM41
SMIM45 SP6 SPDEF STAP1 SYCP3 SYNGR4 SYT2 TACR2 TAL2 TAS2R19 TBC1D10C TCEA3 TEKTL1 TEX11 TEX12 TEX13B TEX36 TFPI TLCD3A TMEM139 TMEM215 TMEM40 TMTC2 TNFRSF19 TNIP3
TNNI1 TNS2 TSHZ1 TSPAN19 TTLL9 TUBA3E TWIST1 UPK3B VMAC VPS39 VPS50 VSIG10L2 XCR1 ZBTB7A ZNF205 ZNF285 ZNF550 ZNF878 ZSCAN26
